# PF-00539745-00-5974

Organism: Homo sapiens
Source: Harmonizome dataset CMAP Signatures of Differentially Expressed Genes for Small Molecules
Set type: small molecule perturbation
Association: gene-small molecule associations by differential expression of gene following small molecule perturbation
Measurement: gene expression by microarray

Increased expression (99):
ABCA1, ABCB8, AGPAT2, AMT, ANK3, ANKFY1, AR, ATF6B, BBS9, BCL11B, CCDC9, CCNO, CLIC2, CRK, CTBS, CYP1A1, DUSP6, EFNA3, EHD2, EPHX2, EPOR, EXOSC2, FAS, FRMD4A, H1-3,
H2AC14, HNRNPA3P1, HSPA12A, ICAM1, KCNG1, KIF1A, KRIT1, LIN7B, LRP2, LRRC14, LRRC75B, LTB4R, MAP2K5, MAPK1IP1L, MAPKAPK2, MARS1, MEGF6, MIR622, NCKAP1, NDRG4, NFKBIL1, NFX1, NMT1, NOS1, NPRL3,
NR4A2, NUP54, OSGEPL1, PAX5, PCDH1, PCGF3, PICALM, PIP5K1A, PITX1, PLIN2, PML, PPP1R9A, PPP2R2B, PRNP, PRR5, PSD3, RAB27B, RAD52, RANBP3, RBFOX2, S100A9, SCAMP1, SCYL2, SIPA1, SIRT3,
SLC35C1, SLC8B1, SLPI, SMARCA2, SMARCD1, SOCS6, STS, STX3, TAFAZZIN, TCTN2, TDRKH, TFF2, TGFB1I1, TP53I11, TPR, TUBGCP3, USP12, VAMP5, VPS33A, ZFPL1, ZNF37BP, ZNF573, ZNF586, ZZEF1

Decreased expression (98):
- ABCC2 (ATP binding cassette subfamily C member 2)
- ALDOAP2 (ALDOA pseudogene 2)
- ARHGEF17 (Rho guanine nucleotide exchange factor 17)
- ARHGEF6 (Rac/Cdc42 guanine nucleotide exchange factor 6)
- ASIC4 (acid sensing ion channel subunit family member 4)
- BDNF (brain derived neurotrophic factor)
- BICC1 (BicC family RNA binding protein 1)
- BTF3P11 (basic transcription factor 3 pseudogene 11)
- CACNG3 (calcium voltage-gated channel auxiliary subunit gamma 3)
- CAMK1D (calcium/calmodulin dependent protein kinase ID)
- CATSPERZ (catsper channel auxiliary subunit zeta)
- CD34 (CD34 molecule)
- CD8A (CD8 subunit alpha)
- CIDEC (cell death inducing DFFA like effector c)
- CLCN6 (Cl-/H+ antiporter 6)
- CLIP2 (CAP-Gly domain containing linker protein 2)
- CNTN5 (contactin 5)
- CORT (cortistatin)
- CPNE7 (copine 7)
- CRYBG3 (crystallin beta-gamma domain containing 3)
- CTRL (chymotrypsin like)
- DUSP13B (dual specificity phosphatase 13B)
- EDAR (ectodysplasin A receptor)
- ELAVL2 (ELAV like RNA binding protein 2)
- ELAVL3 (ELAV like RNA binding protein 3)
- FAABTP (fatty acid amide binding transmembrane protein)
- FLRT3 (fibronectin leucine rich transmembrane protein 3)
- GAS2 (growth arrest specific 2)
- GFAP (glial fibrillary acidic protein)
- GJA8 (gap junction protein alpha 8)
- GLRA1 (glycine receptor alpha 1)
- GNG7 (G protein subunit gamma 7)
- GPRIN2 (G protein regulated inducer of neurite outgrowth 2)
- GRIP2 (glutamate receptor interacting protein 2)
- HAMP (hepcidin antimicrobial peptide)
- HCRTR2 (hypocretin receptor 2)
- HLA-DQB2 (major histocompatibility complex, class II, DQ beta 2)
- HOXC8 (homeobox C8)
- HPR (haptoglobin-related protein)
- INO80D (INO80 complex subunit D)
- ITM2C (integral membrane protein 2C)
- KCTD17 (potassium channel tetramerization domain containing 17)
- KLHL25 (kelch like family member 25)
- LAMP5 (lysosome associated membrane protein 5)
- LINC03124 (long independently transcribed non-coding RNA 3124)
- LOC57399
- LOC729164
- LRP4 (LDL receptor related protein 4)
- LRRTM2 (leucine rich repeat transmembrane neuronal 2)
- MACF1 (microtubule actin crosslinking factor 1)
- MBTPS2 (membrane bound transcription factor peptidase, site 2)
- MFGE8 (milk fat globule EGF and factor V/VIII domain containing)
- NOCT (nocturnin)
- NPHS2 (NPHS2 stomatin family member, podocin)
- NUS1P3 (NUS1 pseudogene 3)
- OR10C1 (olfactory receptor family 10 subfamily C member 1)
- PAK6 (p21 (RAC1) activated kinase 6)
- PCBP3 (poly(rC) binding protein 3)
- PGGHG (protein-glucosylgalactosylhydroxylysine glucosidase)
- PHEX (phosphate regulating endopeptidase X-linked)
- PIDD1 (p53-induced death domain protein 1)
- PLAC1 (placenta associated 1)
- POU3F2 (POU class 3 homeobox 2)
- PPP4R4 (protein phosphatase 4 regulatory subunit 4)
- PRB3 (proline rich protein BstNI subfamily 3)
- PRELID3A (PRELI domain containing 3A)
- PRKACG (protein kinase cAMP-activated catalytic subunit gamma)
- PTPRS (protein tyrosine phosphatase receptor type S)
- RELB (RELB proto-oncogene, NF-kB subunit)
- RNF126P1 (ring finger protein 126 pseudogene 1)
- RNF2 (ring finger protein 2)
- RORC (RAR related orphan receptor C)
- RPL23AP32 (ribosomal protein L23a pseudogene 32)
- SECTM1 (secreted and transmembrane 1)
- SLC34A2 (solute carrier family 34 member 2)
- SLC6A3 (solute carrier family 6 member 3)
- SLC9A5 (solute carrier family 9 member A5)
- SLCO2A1 (solute carrier organic anion transporter family member 2A1)
- SOCS7 (suppressor of cytokine signaling 7)
- SPIDR (scaffold protein involved in DNA repair)
- SPINK1 (serine peptidase inhibitor Kazal type 1)
- SPTLC3 (serine palmitoyltransferase long chain base subunit 3)
- SYNDIG1 (synapse differentiation inducing 1)
- TFAP4 (transcription factor AP-4)
- TMEM254 (transmembrane protein 254)
- TNFRSF8 (TNF receptor superfamily member 8)
- TRIM21 (tripartite motif containing 21)
- TUBA3D (tubulin alpha 3d)
- UCN (urocortin)
- ULBP2 (UL16 binding protein 2)
- UNC13A (unc-13 homolog A)
- VASH1 (vasohibin 1)
- ZNF16 (zinc finger protein 16)
- ZNF286A (zinc finger protein 286A)
- ZNF362 (zinc finger protein 362)
- ZNF423 (zinc finger protein 423)
- ZNF639 (zinc finger protein 639)
- ZNF76 (zinc finger protein 76)
